# SNAI2

Organism: Homo sapiens
Source: Harmonizome dataset LINCS L1000 CMAP CRISPR Knockout Consensus Signatures
Set type: gene perturbation
Association: gene-gene associations by differential expression of gene A following perturbation of gene B
Measurement: gene expression by L1000 assay

snail family zinc finger 2. This gene encodes a member of the Snail family of C2H2-type zinc finger transcription factors. The encoded protein acts as a transcriptional repressor that binds to E-box motifs and is also likely to repress E-cadherin transcription in breast carcinoma. This protein is involved in epithelial-mesenchymal transitions and has antiapoptotic activity. Mutations in this gene may be associated with sporatic cases of neural tube defects. [provided by RefSeq, Jul 2008] (NCBI Entrez Gene Database, 6591)

Increased expression (250):
ISG15, IFI27, IFIT1, BST2, IFI6, MX1, AQP3, IFI44L, IRF7, SIRT3, HSPA1A, HSPB8, LIMCH1, SYNGR3, PEG10, TACSTD2, GNAS, LGALS3BP, MGLL, TNFSF10, OAS3, CCN2, TTC39A, OAS1, CDKN1A,
IFITM1, KRT18, ADGRF5, ANOS1, GPRC5A, ZNF185, LAMA5, RIGI, QPRT, PLEKHA5, CYP4B1, NXN, DNAJC12, TNNC1, MSLN, FGFR1, SP110, RBMS1, EFNA1, CASP2, IFIT3, LPCAT1, LAMP3, KRT17, SFTPB,
SFTPA2, PLAAT3, IGF1R, CCNA2, HOPX, TM4SF1, AMOTL2, LY6E, MAP7, RET, NCOR2, SLPI, RSAD2, EPS8L2, RHOF, KAZN, SOBP, PDZD2, SLC34A2, HERC6, TJP2, OAS2, CD93, EEF1A2, CXCL14,
CTNND1, SAMD9, CD55, SCUBE2, AP2A2, ATF3, IFI44, PLXNB2, DENND5A, TRIM22, AGRN, PLK2, PGGHG, MYH10, SIDT2, RFTN1, TENT5A, DYNLL1, EZR, SFTPC, S100A7, IGF2BP3, IGF2R, HSPA6, FILIP1L,
CLIC5, OSBPL10, ZNF512B, DUSP7, SNX11, IRF9, SCRIB, FOLR1, NFATC3, NVL, EGFL6, DTX4, ERBB2, ZYX, NEFH, LBH, SLC75A1, ZBTB20, MX2, SFTPD, IFIT2, RRBP1, ANXA3, SCNN1A, NOTCH2NLA,
MGRN1, ABCA3, SIX1, MACF1, WDR45, SLC2A6, TPP1, MBD1, LAMB3, LAMA3, C1orf56, MTCL1, IVD, SPATA20, CACNA1D, LAMP1, ARHGAP29, SCGB1A1, TAP1, SMARCC2, NUP210, MEIS1, DEGS1, CDKN1C, SFN,
ASS1, A2M, MVP, SPINT1, ANKRD11, ZMAT3, ADCY9, ESYT1, FLRT3, MTUS1, ABCC3, TUBB2B, ABLIM1, ZKSCAN1, FBN2, CLIC3, PARP12, FAM50A, NEDD9, SPRR2B, FARP1, REC8, PRSS8, ACADVL, CASP10,
ZMYND8, NPIPB3, NFKBIA, IRAK1, PWWP3A, NAV2, SEC14L1, RAB11FIP1, MAGED2, NDRG4, GUSBP3, OASL, ZDHHC11, SAMD4A, MXD4, CD81, DHCR24, FSTL1, TNFRSF21, SOX4, SORL1, PPL, GAREM1, SEMA4D, ZC3HAV1,
LYPD1, SASH1, COL9A2, GAB2, PRKCZ, MALL, MKNK2, TRIP6, PHIP, AMDHD2, SPTBN1, SIK1, ADAR, FHL2, FDXR, USP47, RGS16, TRIO, RBPMS, FBLN1, TIMP1, TRIM14, DOCK9, ACTN4, ITPR3,
PYGL, RIN2, VCL, PTP4A3, OPN3, UCP2, SEMA3B, ZBED2, RUNX3, AP3D1, TACC2, HIP1, LRRFIP1, HLA-B, KRT7, HEATR1, AHCYL1, HIP1R, KLF6, XAF1, TCIM, FLII, TNFRSF10B, TIMM17B, FABP4

Decreased expression (249):
GAPDH, LTF, ZDHHC6, STEAP1, MMP9, CHI3L1, OLFM4, TMEM158, SNCA, CHEK2, ADAMDEC1, CCL20, CSTA, PLOD2, MMP12, AK4, CYP1B1, ANO10, SERPINE2, RARRES1, CD40, TNC, BCL2A1, MCTP1, TMEM14B,
ODC1, ANPEP, F3, CEP15, GPNMB, EREG, LYZ, CLCA1, CSRP3, RPS5, RSL24D1, PRKACB, HP, MCUB, SLC25A14, HMGCS2, FABP7, DCK, HMGB2, DEFA5, GSTO1, EVI2A, NTS, USP7, CD200,
CEACAM8, TMEM38B, RLIG1, MS4A3, NPM3, MMP8, QPCT, PDSS1, CA2, SLC16A1, HTRA1, NDP, ENO2, ITGB3BP, DEFA4, DPYD, NHS, CAMP, GATM, CHMP2B, DEFA6, CIAO3, MACIR, ANKRD49, ENC1,
MGAM, HBD, CXCL5, BST1, BCL11A, BPI, PRKAR2B, GCA, MDFIC, PITX3, SHQ1, GALNT1, HS2ST1, LGALS4, FABP6, SNRPG, ELANE, TWF1, PRKD3, GABRP, NRN1, POLB, SCRG1, NDUFB8, PCOLCE2,
IRAK3, ACP3, NEK2, SATB2, CRYM, APOB, MAD2L1, CYFIP1, DUOX2, ID4, CXCL9, AMD1, EAPP, NDN, IL7, POLE2, GARS1, PLA2G2A, APOBEC3G, THAP12, AKT3, VDAC3, SELENOF, LCN2, MPC2,
CLEC10A, CHST2, SAR1B, UAP1, RAP1A, EMP3, UGT2B28, GSAP, IL33, CKS2, RPA3, APOC2, BTF3P11, CLINT1, FAM171A1, SERP1, TCN1, NQO1, NUDT11, ARG1, ANG, CEP55, IDH2, THAP1, CD59,
CALB2, DLGAP5, DYRK4, CRIPT, PLP1, S100A8, PSMB3, RSBN1, DBF4, HMGN4, SEC23A, FAR2, PTTG1, EFHC2, MAGEA3, SPC25, CYB5R4, FST, PDLIM4, SRSF3, ACVR2A, H2AX, CAPZA2, ZBED8, HSD11B2,
MAL, FCGBP, SKP1, PEX11A, CD52, VRK1, PPP3CB, FCN1, IFNG, LPAR6, SMAGP, AP5M1, CNN1, PGAM1, EFEMP1, NSL1, SDHAF3, PLPP3, PPP1R3C, SOCS5, PRR16, IFT46, ATP5F1C, WTAP, DHRS3,
HDAC2, OXSM, H1-0, AGPAT5, RAB5C, DRG1, APOO, DCT, DRC9, ORM1, TM4SF4, CD2, ACO1, MGAT2, CA12, MKKS, COX6B1, TPD52L1, RPL29, ATF1, CDCA4, FBXO5, TIMM22, TMEM168, TMX1,
CHI3L2, DLEU1, GALNT12, IFT52, REG3A, CCNB1IP1, PARL, MYNN, TM4SF20, NUP37, PDIA3, PSMD10, PIGR, CCK, GPN1, IGFBP5, PLEKHF2, HSPA14, CCDC59, TMEM176A, PTGER3, KLF9, MT3, TRA2B

Link: https://ncbi.nlm.nih.gov/gene/6591
